# CPC012 HT29 6H-bas 00535043-10.0

Organism: Homo sapiens
Source: Enrichr library LINCS L1000 Chem Pert
Set type: genes differentially expressed after treatment with a drug or compound
Resource: https://clue.io/

Up-regulated or higher (37):
- PTGDR (prostaglandin D2 receptor)
- CDC14A (cell division cycle 14A)
- CLEC4A (C-type lectin domain family 4 member A)
- DNAJC6 (DnaJ heat shock protein family (Hsp40) member C6)
- C5 (complement C5)
- DNMT3L (DNA methyltransferase 3 like)
- POU5F1P4 (POU class 5 homeobox 1 pseudogene 4)
- BRCA2 (BRCA2 DNA repair associated)
- EDA (ectodysplasin A)
- CDH3 (cadherin 3)
- DLGAP4 (DLG associated protein 4)
- ZNF783 (zinc finger protein 783)
- ZNF79 (zinc finger protein 79)
- ZNHIT6 (zinc finger HIT-type containing 6)
- ADH5 (alcohol dehydrogenase 5 (class III), chi polypeptide)
- COQ8A (coenzyme Q8A)
- DNAI2 (dynein axonemal intermediate chain 2)
- VWA7 (von Willebrand factor A domain containing 7)
- CAPN10 (calpain 10)
- PCLAF (PCNA clamp associated factor)
- CHRDL1 (chordin like 1)
- AKR1C2 (aldo-keto reductase family 1 member C2)
- VAV3 (vav guanine nucleotide exchange factor 3)
- CASP10 (caspase 10)
- OXA1L (OXA1L mitochondrial inner membrane insertase)
- ABL1 (ABL proto-oncogene 1, non-receptor tyrosine kinase)
- SMC1A (structural maintenance of chromosomes 1A)
- SOX11 (SRY-box transcription factor 11)
- ZNHIT2 (zinc finger HIT-type containing 2)
- ARHGAP28 (Rho GTPase activating protein 28)
- MPIG6B (megakaryocyte and platelet inhibitory receptor G6b)
- DENR (density regulated re-initiation and release factor)
- APOC4 (apolipoprotein C4)
- CA12 (carbonic anhydrase 12)
- AK2 (adenylate kinase 2)
- CRISP1 (cysteine rich secretory protein 1)
- ASMTL (acetylserotonin O-methyltransferase like)

Down-regulated or lower (15):
- AMDHD2 (amidohydrolase domain containing 2)
- ATP6V0A1 (ATPase H+ transporting V0 subunit a1)
- ATXN10 (ataxin 10)
- AURKA (aurora kinase A)
- DPP6 (dipeptidyl peptidase like 6)
- DTNA (dystrobrevin alpha)
- GABRR2 (gamma-aminobutyric acid type A receptor subunit rho2)
- HAVCR1 (hepatitis A virus cellular receptor 1)
- IMPG1 (interphotoreceptor matrix proteoglycan 1)
- ITCH (itchy E3 ubiquitin protein ligase)
- ITSN1 (intersectin 1)
- LPGAT1 (lysophosphatidylglycerol acyltransferase 1)
- NOS3 (nitric oxide synthase 3)
- TBC1D1 (TBC1 domain family member 1)
- TIMM9 (translocase of inner mitochondrial membrane 9)
